Gene list: BRD-K91134378_Furan-2-yl-[4-(2-methyl-5,6,7,8-tetrahydro-benzo[4,5]thieno[2,3-d]pyrimidin-4-yl)-piperazin-1-yl]-methanone MLS-0083944.0001_PC3_6.0_h_10.0_um
Species: Homo sapiens
Database: Harmonizome dataset LINCS L1000 CMAP Signatures of Differentially Expressed Genes for Small Molecules
Set type: small molecule perturbation
Association: gene-small molecule associations by differential expression of gene following small molecule perturbation
Measurement: gene expression by L1000 assay

Increased expression (2):
- CXCL14 (C-X-C motif chemokine ligand 14)
- LYN (LYN proto-oncogene, Src family tyrosine kinase)

Decreased expression (1):
- 1060P11.3
